Gene set: BRD-K79481905
Species: Homo sapiens
Database: Harmonizome dataset LINCS L1000 CMAP Chemical Perturbation Consensus Signatures
Set type: small molecule perturbation
Association: gene-small molecule associations by differential expression of gene following small molecule perturbation
Measurement: gene expression by L1000 assay

Increased expression (75):
ZDHHC6, RAC2, CXCL12, SGF29, MATK, NGF, DEFA6, PHB1, NFATC3, SLC18A3, GCGR, PLEKHF1, LY6E, MIR600HG, HRH2, NME1, RFC2, PFKFB4, SCRN1, EIF3I, TRPV2, CRACDL, AIRE, CAMK1G, PCDHA10,
CCL27, SOX9, KIF14, GRK1, KIT, KRI1, GDAP1L1, ALKBH4, ACTL6B, CD1B, CPNE7, BRD7P3, MEAF6, C22orf31, RGS14, FAM30A, CSF2, BEGAIN, NFKB2, MSI1, RIGI, GGCT, H2BC9, HAAO, SHOX,
PRDM11, HTR5A, ATP8B2, ADD3, MAPK4, SCN3B, GNB1L, VWA7, GAPDH, DTX3, GRTP1, SHMT2, IGFLR1, PARP2, PSME1, VAV1, SLC22A8, GIPR, LINC02249, IL27RA, DOLPP1, IL23A, CRYBA2, HGFAC, OLFM1

Decreased expression (65):
TNFRSF21, OSGIN2, CIAPIN1, RHOBTB1, FASTKD5, ZSWIM8, ANKRD34C, GRM1, MTMR11, AGTR2, IFT81, PRKG1, ACKR4, S100P, IDI2-AS1, PPP1R12B, SYNGR3, TRIM48, RASSF2, PSMA7, MBD5, CTAGE1, TMPRSS15, GSTM4, RPS6KA2,
KLHL23, PSME3IP1, ACVR2B-AS1, SPATA7, TRPC6, STX17, ITSN1, ELAVL2, SLCO1A2, MEFV, MS4A1, HMGB3, UTY, SP4, EML1, CDK11A, ZNF710, CCSER2, ETS1, PCDHGB6, GPR161, IMPA2, MAP9, CTSE, FAM149B1,
MAPRE2, IDH3B, SCD, SLC30A4, MAN2B1, KLHL18, SRI, IKZF3, LDB3, PLAG1, ELK4, WASHC4, FOXO1, CACNB2, C11orf71
